# PPP1R35

Organism: Homo sapiens
Source: CM4AI KOLF21J CRISPRi Gene Perturbation Atlas, Harmonizome

Up-regulated genes (269):
ABCA12, ABCB1, ABHD1, ACCS, ACSL6, ADAP1, ADCK1, ADPRS, AKR7L, ALPG, ANKRD65, AOPEP, AP1S2, ART1, AZGP1, AZU1, B3GNT3, BCDIN3D, BCO1, BEST2, BGN, BTN3A3, BZW1, C11orf71, C17orf100,
C1QL3, C6orf163, CBFA2T3, CCDC198, CCDC9B, CCNJL, CD177, CD300A, CD96, CDH10, CDH7, CELF3, CES3, CFAP410, CHST2, CIART, CINP, CLDN16, CLIP4, CNTN5, COCH, CORO6, CPA2, CPLX1, CREB5,
CRHR1, CRIP3, CSTF2T, CTSB, CTSF, CXCL6, DAW1, DCST2, DCT, DDX19A, DDX54, DEGS2, DHX58, DNAJB7, DOCK7, DPF3, DQX1, DRC10, DUSP18, E2F6, EBF3, EI24, EIF4E2, EMP1, ENHO,
ENPP4, ERAL1, ERMP1, FAM110D, FAM131C, FAM221B, FAM240C, FBLN5, FCN3, FGF8, FMO1, FNDC1, FOLR1, FUT2, FXYD2, GADL1, GARIN1B, GATA4, GCKR, GFRA3, GH2, GNMT, GOLGA6L4, GP1BB, GPR183,
GSTA1, GZMM, H3C14, HIPK4, HMGB4, HRH1, HSD3B2, HSPB2, HTR1A, HTR1E, IFI6, IL12A, IL15RA, IL17RB, IL2RA, IMPA2, IMPG2, INSYN2B, IRF9, ITFG1, ITGAM, ITGB1BP2, ITPR3, KCNG2, KCNRG,
KCTD11, KIAA1191, KIAA1217, KLK11, LAIR1, LANCL3, LCAT, LCT, LEF1, LGR6, LHX5, LMOD3, LOC124906010, LRIT2, LRRC55, LRRC56, LRRC63, LYL1, MAB21L1, MAP1A, MBOAT4, MDK, MMP26, MMRN2, MPDU1,
MRPL47, MTTP, MUC1, MUC6, MYBPC1, MYL11, MYOZ1, MZT2A, NAA15, NAP1L5, NCMAP, NDFIP2, NDUFS2, NKAP, NMUR1, NPIPA6, NPSR1, NSD3, NYX, OCIAD2, OLIG1, OR1C1, OR2A14, OR52N2, OTOR,
OXGR1, P2RY6, PAG1, PCARE, PCDHA5, PCDHB1, PCDHB12, PCDHB14, PCDHB9, PCDHGA7, PDZRN3, PDZRN4, PGF, PGM5, PHYHIPL, PI16, PKLR, PLD2, PLEK2, PLPPR1, POLM, PPFIA2, PRAP1, PROB1, PRRG2,
PRSS33, PRSS50, PSCA, PUS3, RAD9B, RBM14, RERG, RHAG, RNF128, RSKR, RTL5, SEMG1, SERPINB2, SERPINB4, SERPINH1, SHBG, SLC25A33, SLC35A2, SLC38A12, SLC38A9, SLC39A7, SLC52A1, SLC6A13, SLC9A5, SNTG1,
SNX30, SOWAHD, SPDYE4, SPEF1, SPMIP11, SPMIP9, SRP9, STOML2, SYNE4, SYT5, TAMALIN, TAX1BP3, TBC1D3L, TCAP, TEAD4, TENT5C, TGM1, THTPA, THYN1, TLE7, TMEM235, TMEM265, TMEM278, TMEM79, TMIE,
TMIGD2, TPTE, TRAPPC3, TRIM29, TTC21A, TXNIP, TYMS, UBFD1, UFSP1, UROC1, VEGFD, VPS45, XCL1, XKR3, ZAP70, ZDHHC11B, ZNF688, ZNF99, ZPBP
